Organism: Homo sapiens
Source: Enrichr library LINCS L1000 Chem Pert
Set type: genes differentially expressed after treatment with a drug or compound
Resource: https://clue.io/

Up-regulated or higher (13):
- APOA1 (apolipoprotein A1)
- ARFRP1 (ARF related protein 1)
- ASMT (acetylserotonin O-methyltransferase)
- ATXN7L1 (ataxin 7 like 1)
- BABAM2 (BRISC and BRCA1 A complex member 2)
- BAHD1 (bromo adjacent homology domain containing 1)
- BUB1 (BUB1 mitotic checkpoint serine/threonine kinase)
- CLDN7 (claudin 7)
- FBXL6 (F-box and leucine rich repeat protein 6)
- GATA3 (GATA binding protein 3)
- GNL3L (G protein nucleolar 3 like)
- HCG4 (HLA complex group 4)
- OTOF (otoferlin)

Down-regulated or lower (50):
ABHD2, ADARB1, ATP1B1, ATP2B2, BAG3, BNIP3, BTF3P11, CBLB, CCDC86, CCHCR1, CDH3, CEND1, CEP68, CLU, COPS7B, DICER1, EDA2R, ENSA, ETS1, GABPB1, HMOX1, IL12A, IL17RC, KCND3, KDM4B,
KRT10, LHCGR, NOX4, NPEPL1, NQO2, NR4A2, NR4A3, PKLR, PPP1R14B, PRX, PTMA, REEP4, RGS5, RPA1, RPL18, RREB1, SERPINB13, SLC29A1, SOX11, SYNRG, TADA3, TAPBPL, WNT7A, WSB2, YME1L1

Gene list: CPC013 PC3 24H-np-007374-10.0
